# MYADM

Organism: Homo sapiens
Source: Harmonizome dataset CM4AI KOLF21J CRISPRi Gene Perturbation Atlas
Set type: gene perturbation
Association: gene-gene perturbation associations by differential expression of gene A following perturbation of gene B
Measurement: gene expression by RNA-seq

myeloid-associated differentiation marker.  (NCBI Entrez Gene Database, 91663)

Increased expression (773):
RASSF3, B4GALT5, CLASP1, INO80, GATA6, IL5, SPMIP4, MR1, RCL1, XPR1, AMBP, EFCC1, PRG2, STX11, KAT6B, COG5, KLRF1, DST, BMP3, MBTD1, LTB4R2, SGCA, C9, CD27, ECM1,
RLF, TACSTD2, PLA1A, RAD9B, TNRC6B, OR5A2, CXCR6, HRCT1, WDR93, BSDC1, DDX43, TCF20, SND1, FDX2, MIB1, BMX, KRT17, APOF, IGFL3, APOD, MAGEB17, HTR2A, KRT15, IMPG1, FBXO39,
ABCB11, CLEC7A, MAD1L1, HEPACAM2, PRICKLE4, SOAT2, PTGER3, UBQLNL, KHDC1L, UGT2B7, THTPA, NOTUM, MAGIX, ABCG5, DAP3, CYP4F12, TMEM40, NAA15, FOXA2, CST5, GATA2, GTF2F2, ZG16B, HCRTR1, OR1L8,
OR1L6, TDRD6, TRIM71, OR56A3, EDN1, RAX, THADA, RGSL1, RNASE11, SPAG8, HHEX, OR6B1, RNF138, SLC39A12, RS1, TRIO, RALGPS1, MROH2A, MYPN, NMUR2, KLHL30, SERPINC1, CLDN2, ANKRD30A, LARP4B,
CYP7A1, EXOC4, HLX, EN1, COX4I2, VCX2, OR4E2, SPDEF, NTRK2, RPEL1, TAS2R3, SP6, ABRA, NXPE4, TNFRSF1A, CEP170, AGFG1, GCM1, APOL3, MUC20, PIWIL1, RFX6, LRRC61, CLDN22, C1GALT1C1L,
BARX2, ST3GAL2, ZNF121, ZIC4, GNAQ, AMBN, INO80D, ZNF560, SLC6A1, XCR1, DIDO1, ERC1, IFNE, LRIG1, TMPRSS13, PSMA8, TMCO5A, THEM5, PRSS55, DNTT, AFG2A, ACACA, H2BK1, LOC124904411, LRRK2,
CYP24A1, CD8B2, H2BC1, NCOR2, ROS1, PHLPP1, GABRA6, PTH1R, AEBP2, EHBP1, PLA2G5, TEKT1, VPS53, RPE65, TKTL1, FABP4, CPNE8-AS1, P2RX2, DCUN1D4, MYMK, MINAR2, CHCHD3, HTD2, SYNGR4, CDC14A,
IP6K1, GTF2H1, JARID2, GPR62, SLC6A20, TRIM7, CABCOCO1, DEFB131B, HLA-DQA1, TEX13C, NKX6-2, MYBPC3, KCTD10, SLC4A1, ATXN2, SH2D1B, CLEC9A, CFAP68, APOA2, LRRC8C-DT, TCAF2, CASP4, NPFFR1, ABAT, CKAP5,
PKDREJ, NLRP14, PCDHGA3, FMOD, DRD2, MAB21L1, PECAM1, TCERG1L, ODF4, CDYL, APOC2, RSPH10B, VWA7, CYP4F22, OR2AG1, SPRR2A, COX7B2, CATSPERH, STRA8, LRRC24, OR1K1, FMO1, MUC13, SRGN, CYP2C9,
H2BC5, SCAF4, TNR, WDR33, SETX, FOXO3, CACUL1, CD2AP, LARGE1, FNDC3B, PPP6R3, ATG5, MTMR1, CCSER2, CCDC88C, L1TD1, ZER1, KDM2A, ARID4A, ABCC1, RGMB, LIMK2, MSI1, QKI, MRPS35,
CRKL, SHCBP1, CCDC62, CSTF1, ARID4B, MSI2, PAWR, TOP1, LARP1, SLC39A14, NCOR1, IFT38, AMOTL1, SHANK2, LATS1, SETD5, CSNK2A1, MATR3, SH3GL2, PKDCC, PLEKHM2, UBTD2, NUP153, PIK3C3, ANKHD1,
NFE2L3, TRAPPC8, FAM193A, ANKFY1, CTNS, NPLOC4, GULP1, RPTOR, PMM2, RAPGEF2, USP32, TMEM135, CDK11B, RAB2A, NAA25, TEAD4, H2AC6, MAPK6, FNTA, USP37, DAB2IP, EP300, ASH1L, EXOC2, NSD1,
ASAP1, TRIM23, CAMKK1, OPA1, TANGO6, KLHL14, PIAS1, SRGAP2, NUP98, PPP4R2, RIC8B, ZNF462, SLC16A3, AFG1L, PTK2, DDX23, ENAH, AP3D1, UBE2O, CTIF, ELOVL7, NFATC3, ANKRD11, CLIP2, AMBRA1,
RBBP6, RELCH, TRPC4AP, PI4K2A, CEP85, RAP1GAP2, NUP93, PUM1, YWHAG, EMSY, AFG2B, NR1H2, KANSL1, MGA, MYO9B, MAPKAPK5, KDSR, MRPS28, KDM4A, CREB1, NECTIN3, TLK1, CHCT1, ARHGAP35, CCDC85C,
KRABD5, FOXN3, XKR9, DENND4C, FOXK1, ROR2, KPNA1, ARHGAP32, TGIF2, PIK3CB, CUX1, RDH13, PCCA, PSMF1, SLTM, AURKA, PAFAH1B1, ATF7IP, TBC1D22B, SLC71A2, SMAD7, OSBPL8, DEDD, UBP1, VAV2,
U2AF1L4, ACOX1, SMARCC1, DNM2, ZNF813, CAMSAP1, AKAP8L, PC, GAR1, BRINP1, TRAPPC12, ZRANB3, PIP4K2A, AHCTF1, MARK4, DLG5, CDH5, USP13, GTF2A1, DYRK1A, TXLNB, BMPR1A, RPF2, RAI14, ANKS1A,
SLC30A7, MTF1, APC, MTRR, MINK1, TMEM63A, EIF3H, SLC5A6, SCYL3, AXDND1, LAMC3, RIPK2, GLG1, TNPO3, PDS5A, CLIC4, LCLAT1, MCM9, PPFIBP1, GOLPH3, SUZ12, MACF1, BICRAL, PGGT1B, DNAJC11,
ERLIN1, EDC3, RFX7, FGD5, CTTN, TMEM208, NVL, DUSP16, PRR14L, MOAP1, PPARGC1B, ZDHHC15, RAPGEF6, MYH10, NAA60, CRTAC1, LARS2, CHORDC1, KAT6A, USO1, TMEM184B, CHKA, CSNK1A1, PRPF40A, MOCS1,
DUSP14, CRY1, ZNF253, GFM1, SEC23IP, CUL5, NFYA, ZMYM2, GRB2, WDR70, SEMA6A, YARS1, SF3B3, RPRD2, UBAP1, RRP12, SUCO, RARG, DDX25, TCF4, INPP5D, RBPJ, CTTNBP2NL, FNBP1, PREX1,
PARN, ECPAS, IQSEC1, CNKSR3, P3H3, N4BP1, LEMD1, YAP1, HIPK3, ADIPOR2, UBE2Q2, OSBPL10, PISD, RYR1, ITSN1, MFAP3, POLR1A, CENPN, ORC2, KICS2, YJU2, DIP2B, DLG3, PIP4K2B, FEM1B,
CREBBP, ELAVL1, RSF1, PPM1D, TRIM24, BIRC6, ZNF214, STAT3, ADGRL2, MIGA2, ZFAND3, UBAC2, FUBP3, KIAA2012, CES3, SACK1E, GAPVD1, AP1S3, BRIX1, ZNF577, ARIH1, WDHD1, FAF2, ACTR1A, ANXA6,
CNOT10, ATAD3C, CDK7, DHX15, NUP160, ZNRF3, GSKIP, ZCCHC17, MOB1B, LPAR3, GNA12, PBLD, HOMER1, MLLT10, RTN4IP1, WDFY2, GCN1, PEBP4, EMILIN1, NHLH1, MTREX, C1orf87, ADPRHL1, SHISA8, DDX55,
PHF12, DYM, KDM2B, TSN, NEU1, NOP58, STAG2, CLEC16A, CEP72, STAM, CCR10, TRPC1, PER2, STC2, FOXJ3, PRKD2, ITPKC, EZR, TNFRSF21, SAMTOR, EHMT1, PPP1R3C, RABGAP1, SCAP, EYA3,
PALS2, NAA16, TESK2, USP34, CACHD1, MINPP1, MAP4, ANAPC1, GID4, ADGRL1, UBE2D2, GPR137, MCM10, MRTFB, ZNF101, GATAD2B, ZNF789, PRIMA1, GTF3C5, ATP11B, SOX9, PFAS, WDR62, SUV39H2, MBNL3,
UQCC1, TENT5B, TTC27, CNOT6, PEX14, NPIPA1, LRBA, EIF3C, SLBP, KCTD13, UPF2, ZCCHC10, TARDBP, PSD, LRSAM1, MYH9, SLC45A4, KNTC1, ACSL3, SNAPC1, SEC23B, ZNF592, VKORC1L1, EPC2, RNF121,
TBC1D16, ARHGEF2, BDP1, SFPQ, ATF2, RPSA2, VPS26A, CAMK2G, XRCC1, MED13, TRAF2, TOMM70, RRP1B, CPSF7, SEC16A, AVL9, CHD6, PRR12, GDAP1L1, ODR4, PSMA6, MFSD1, TAOK1, PHKB, LDLR,
YEATS4, FOXK2, ASCC2, ESS2, ARHGAP17, MARCHF5, TRIM35, PPP4R3B, BPNT2, FAM168B, NFYC, UBE3C, NECTIN1, SPATA20, EARS2, POLE, TBK1, NFX1, FLNB, CHD8, PHIP, COBL, DLG1, TCERG1, REEP2,
FBXO11, DHX9, METTL16, METTL2B, KIF1B, NIPBL, ANXA4, CYSTM1, ZBTB5, MED13L, GNB1, IGF2BP2, QRICH1, USP12, ARHGAP42, SETD6, CDC73, STK40, TBC1D22A, PRKAR1B, CYP3A7, ELL, MRTFA, EPB41, HNRNPC,
TSG101, MAPKAP1, PELI2, PFDN1, RALGAPB, CCDC157, TNFRSF10B, AGPS, CTPS2, BICD2, IGBP1, ATXN7L1, FAM13A, CDK19, CDH3, NDEL1, CECR2, LHFPL4, MICAL3, ARID3B, FAM174A, TMBIM1, CRY2, PAIP1, BLTP3B,
MAEA, AMZ1, CREB3L2, ATG16L1, STRADA, TTC7A, TIGD6, ABCC5, SYT9, IPO7, DCBLD2, SPRY4, STIMATE, ARFGEF1, CEP57, ZNF670, FBXW11, ZNF660-ZNF197, AP1G1, CTDSP1, SOS1, TAF1A, HDAC4, KCNH8, CRIM1,
DCAF5, WDR43, TBCD, COL27A1, CCDC134, SYMPK, SNRNP48, DCUN1D2, CCDC85A, MED17, FRYL, OGFR, FAM120C, FCHO2, TBCE, H3C10, ZNF490, EPS15L1, HECTD3, USP6, FUT8, TRMT1, ZFYVE19

Decreased expression (544):
CADM2, HSBP1, OR4D1, STING1, TRAM1L1, ELOB, PTTG1, H1-1, THSD1, ITGA10, RRM2, GDAP1, PPIB, MYO16, MEX3A, SMARCA5, ADD3, HTR1B, SYNPO2, CPB2, CTSV, PRB2, HSPD1, CTNNA2, ZNF804B,
FBXO47, HDAC8, SLITRK1, ARMCX5-GPRASP2, RNF112, PABPC1L2A, RORA, PALLD, PRKACB, SLC30A10, ZMYND10, LMNTD1, ZNF395, NREP, CFAP45, PADI4, TMEM108, BPIFB1, LAMP3, PHOSPHO1, CHADL, BEX3, CSKMT, C20orf204, NRROS,
SMIM35, MINAR1, RUNDC3B, COXFA4, MUC6, FDPS, TUBA1B, TMEM217, UBXN10, RNPEPL1, TNNT1, MICOS10, RALYL, NDUFB5, TRPM3, PSIP1, PLP2, CBX5, PFN1, GNB4, ZNF484, RPS28, SEMA5A, NTM, SSNA1,
TTLL9, RPL12, CBS, NASP, ZDHHC4, MEA1, EFNA5, LINGO2, TPM2, GTPBP3, TENM3, ZCRB1, IMMP2L, LSM10, NFE2L1, PWWP2A, EIF3J, CCNG1, PAQR8, PCYOX1L, BRI3, CNTNAP3B, LOXL1, CALM2, EIF2S2,
SHMT2, CADPS2, CTNND2, CA3, SERF2, TPH2, GRID2, STEAP1, TENM2, CMTM7, DNAH11, COMMD2, NRXN1, CTXN1, SPRYD7, TSPYL1, MPDZ, ROBO2, CMC4, COL23A1, RPL10A, POLR2J, AOC3, CBX1, LPIN1,
PEG10, PKIB, EMP2, UNC5D, NDUFB2, HLA-B, GNMT, UQCRH, TMPRSS5, KPNA2, ZNF365, SHARPIN, PSD3, CALM1, POLR3G, NEBL, PHACTR1, COMMD6, CCSER1, COL18A1, ARMC2, TMEM41B, SEM1, GRIA4, EI24,
PHOSPHO2-KLHL23, UBXN4, KCNQ5, CEP170B, C8orf33, ZNF22, NQO2, GOLGA6C, MROH5, LDHA, ANK3, TWF1, LHX6, ALDH9A1, PLXNB1, GPR173, SFRP1, SMIM12, KLK4, EGFR, PARVA, TRIM56, HMGN1, NEK3, CNTFR,
GRM7, NME4, PEBP1, CDS1, PIGF, WDR73, NOAZFP, ZNF32, PDE3A, DYNC1I2, UMAD1, CLYBL, PCDHGA6, RNASEH2B, SLF1, C18orf54, DPY30, ATP5PF, DPP6, SERPING1, DYNLL1, SLC26A6, POLE2, HNRNPA0, SRRM2,
NDUFC1, PPIA, PHF1, RPS3, GLS2, TMSB4X, ADISSP, CASP10, HNRNPAB, GNPTAB, RNFT1, FTH1, SLC16A9, PPP1R1A, PRELID1, PSME2, NECAB3, CIB1, PCDH7, TMUB1, LYPD3, ERV3-1-ZNF117, PRKG1, CCPG1, MORF4L2,
ANAPC11, SSRP1, BCL11B, UBB, HTR1F, TUBA1A, RBBP8, COMMD8, PCM1, CDH24, POLR2M, CKS2, UBFD1, HSP90B1, MFGE8, RNF144A, SCCPDH, PLCB2, H1-10, CYB561D2, RNPEP, FAU, RGS7, KCNMB4, RND3,
RPS21, NKAIN2, GPC3, ASXL3, PHTF1, JUNB, BOD1, RRM2B, MDK, PRDX5, SRSF5, GUCY1B1, MECOM, OR2A42, BOLL, FASN, TPI1, NCKAP5, BCO2, LIMS2, PSAT1, VTI1A, HSPB1, NDUFAF2, METRNL,
OOEP, RIPPLY3, ENSA, TEX261, GRWD1, CCND1, LGALSL, PHLDA1, RBM4B, AKR1C1, NPM2, SUPT16H, HMGB1, ARRB2, TRIB2, RPL13, ERICH2, GNGT1, EXOSC5, TPD52L1, PCTP, CIP2A, BNIP3, PARD3B, TIMM8A,
CREB3L1, STMN1, SF3B5, CYP3A43, SRRM1, CSP2, R3HCC1, RAB30, TTC28, PPIC, ANKEF1, NARS1, IGFBP2, NDUFS5, UBE3D, RPS15A, FASTKD2, POU5F1B, RBM15B, NDST3, CRIPTO, UBN1, GORASP1, NENF, INSIG1,
TMEM45A, SMIM14, STX2, KCNJ6, COX6C, CTNNAL1, KCTD8, KCNE5, LNPEP, DDX17, KLHL4, TMEM17, CCND2, TAF10, RTKN2, MGMT, C19orf73, TMEM97, WBP11, RAD21, LYPLAL1, ZNF692, RHOXF1, SCGB3A2, STAG3,
PRKD1, MYO1D, ERBB4, GCHFR, TCEA2, NLGN1, EDIL3, ADARB2, SEMA3E, ARHGAP33, PPA2, RFNG, MED23, SPSB2, TUBGCP4, PDE10A, RPS25, TUBB2B, FYRD1, RETSAT, SYT7, RAB8A, CEBPG, TINF2, TMOD1,
ATP5PD, HSP90AA1, SRP14, PDIA4, ZBTB44, CHCHD7, MXD4, GPM6A, POLD4, CKS1B, DENND3, GPX8, STMP1, ZNF347, TMEM80, SPAG17, NT5DC1, TMSB10, TTC1, RABL6, ATXN2L, CRISPLD1, DNTTIP2, BBS10, NSDHL,
CYP1B1, PYGL, WDR91, LARS1, IAH1, MARCKS, TIMELESS, EFHD2, H3-3A, FAM135A, HSP90AB1, RBFOX1, PHYH, FAM162B, RNF2, NXPH1, GATD3, POU5F1, MEP1B, IFITM3, CR1, ANKRD36B, CPZ, SLC34A2, AJUBA,
RHCG, MMP3, COX8A, ALKAL1, GLTP, PLEKHG4B, EPM2A, ENTPD2, CXCL1, ACSL6, POLE4, COX5A, SMYD3, LRRC57, MTURN, EZH2, GNAI2, TMEM218, PTP4A2, ALDH1L2, PSMD7, ACADM, PRKN, NEK2, RNF115,
COL28A1, PTMS, MIA2, HMGA1, CLEC19A, SLC9C2, PODN, PCDHB9, ALPK2, UPB1, MTR, TTC29, VSNL1, RFLNB, FOXO1, RPSA, SLC6A8, DPYSL2, RFTN2, SCD, FUCA1, TGOLN2, TSC22D3, FAM241B, TUBB,
AKAP12, TAC4, RRBP1, ADAMTS19, TRA2B, DPY19L4, SOX2, PSAP, RPL13A, CBARP, ODAD2, RSRP1, LSAMP, NT5DC2, TMEM160, SH3BGRL, TUBB2A, VPS25, C16orf95, ARPC2, MSR1, TSLIG3A, MAL2, UQCC2, DHFR,
RPL41, ZIM3, LETM2, PLEKHF1, SUB1, TST, ASPN, GKAP1, HTR2C, NDUFA13, SLC22A3, ATP5MC3, ATP1A4, CDK20, FNDC7, NPPC, VSTM1, DGAT2L6, RGPD4, CAMK2A, USP50, KLHL41, MACROD2, RAMP3, CDH22,
FBP2, CCDC148, FGFBP3, FN3KRP, SNRPD2, ATXN7L3B, AKR1E2, CCDC102B, CRABP2, ZNF385B, MCF2, CAMKMT, SH3GLB1, IDH1, POLG, PPIG, ZC3H12B, GRAMD1C, ABCB6
